# LJP006 HS578T 3H-KIN001-043-3.33

Organism: Homo sapiens
Source: Enrichr library LINCS L1000 Chem Pert
Set type: genes differentially expressed after treatment with a drug or compound
Resource: https://clue.io/

Up-regulated or higher (20):
- ARL4C (ARF like GTPase 4C)
- BHLHE40 (basic helix-loop-helix family member e40)
- CFB (complement factor B)
- CLU (clusterin)
- CPA3 (carboxypeptidase A3)
- DDIT4 (DNA damage inducible transcript 4)
- HLA-DRB1 (major histocompatibility complex, class II, DR beta 1)
- HOXC6 (homeobox C6)
- IKBKE (inhibitor of nuclear factor kappa B kinase subunit epsilon)
- JAG1 (jagged canonical Notch ligand 1)
- KRT15 (keratin 15)
- MAF (MAF bZIP transcription factor)
- MPO (myeloperoxidase)
- MYOF (myoferlin)
- NAT1 (N-acetyltransferase 1)
- NIBAN1 (niban apoptosis regulator 1)
- RAC2 (Rac family small GTPase 2)
- S100A14 (S100 calcium binding protein A14)
- TFAP2A (transcription factor AP-2 alpha)
- ZNF395 (zinc finger protein 395)

Down-regulated or lower (43):
HOXA5, H4C3, PIP5K1B, EIF1AY, VCAN, IGL, PLCB1, RNASET2, SERPINB9, KDM3A, MAN1A1, DUSP6, LYN, TGFBR3, NREP, DDX3Y, SFRP4, GADD45B, CDKN1C, LAMP5, PROM1, CADM1, LRP4, TCF4, EDN1,
ARID5B, RPS6KA5, PECAM1, TRIM2, ID3, TSPAN13, HAT1, GMFG, MSX1, RUBCNL, NID1, S100P, CCN2, CD200, CCNE2, GARRE1, PDGFA, LDLR
